Organism: Homo sapiens
Source: Enrichr library LINCS L1000 Chem Pert
Set type: genes differentially expressed after treatment with a drug or compound
Resource: https://clue.io/

Up-regulated or higher (27):
AK2 AMDHD2 APOE ATP2C1 BNC2 BTBD7 C5 CCL25 CDHR1 CEP76 CLDN7 COPS7A CPD DIAPH1 DYNC2LI1 EPOR HNF4G JPT2 KDM6A MNAT1 PAX4 PRKAG2 PROS1 PTK2B SH3BP5
SLC27A3 TMEM231

Down-regulated or lower (19):
ACSBG1, AFF1, AHCYL2, ALDH9A1, ALOX5AP, ATP6V0E1, CDC14A, DDX27, DNAJC6, DNASE2, DUT, ETF1, FAH, NRP1, PGM1, PPP1R17, PTGDR, RRAGA, RRN3

Gene list: CPC006 HCC515 6H-mk-0591-80.0
